# TP63 (DataSet_01_39)

Organism: Homo sapiens
Source: KnockTF
Method: differential expression after knockdown or knockout of a transcription factor or cofactor; direction is not given

Most changed genes, in the source's order (500):
CYP4B1, SELENOP, CDKN1C, IFIT1, AMIGO2, ID2, ZBED2, AZGP1, MME, EHF, PHGDH, UPP1, RARRES1, ARID5B, KRT10, CITED2, CHAC1, BBOX1, SRGN, DCN, CYP1B1, H1-2, OLAH, MAOA, TRIB3,
TAGLN, CCN5, SLC7A11, SLC1A4, CDC6, TGFB1I1, TTK, PCK2, PLAU, DLGAP5, FOXM1, PDZK1IP1, SLC6A9, HMMR, PLAT, H2BC21, FHOD3, PTGS2, EIF4EBP1, CXCR4, MMP7, TMEM45A, CEP55, PSPH, AKR1B10,
CDC20, KIF14, STC2, NDC80, CBS, OPN3, SNAI2, IFI44L, CHN1, SERPINE1, SCNN1B, ANGPTL4, UBE2C, RIPOR2, ALPP, LAMB3, MAP4K3, RNASEH2A, AURKB, MAFB, SECISBP2L, TNS4, SMAGP, TRAK2, H2BC5,
DUSP7, SH2D2A, TOP2A, MYBL2, BIRC3, XDH, C1RL, BUB1B, NMU, H2AC6, CRLF1, SLC1A5, SERPINB3, PSRC1, MTHFD2, AP1S1, BTG1, H4C8, MCM5, ECM2, MAP2, PLEK2, TBL1XR1, RSAD2, C3,
S100A7, CDKN3, SULT1E1, CDT1, ITGB4, CFB, IFI27, SLC29A1, FANCG, BIRC5, FSCN1, C6orf120, CTSZ, PROS1, KIF2C, LTBP1, SKA1, CXCL2, LOX, LAD1, COL4A1, TGFBI, TK1, SRD5A1, HMGB3,
GPNMB, LIPG, AKTIP, ASPM, CDCA3, TPX2, COL4A2, TNFRSF21, PTTG1, PXN, PHLDA1, KCNK15, SLC17A5, FANCI, RANBP6, SLC7A1, BMP2, CHI3L2, CXADR, LAMA3, ANKRD46, PSAT1, SDC1, SPRR1B, NEK2,
LAMC2, H2BC9, TACC3, PMEPA1, MGP, SV2B, AARS1, MCM10, CDK1, ZYX, H2BC6, GHR, MKI67, ZFP36L2, MYL9, RCOR3, SPC25, ETNK2, MCM7, CCNA2, DTL, BNIP3L, PDK4, DMXL1, RFC4,
NCAPG, FADS2, TCOF1, HJURP, LSM2, BAX, ORC1, TIMP3, UBE2S, TDG, LTBP2, CCNB2, SESN1, NUPR1, ZWILCH, H2BC12, KIF18A, PCTP, DEPDC1, CDKN1B, ASF1B, SDCBP, PDLIM7, TMEM268, PRC1,
CKS1B, DENND1B, GINS2, PLXNA2, ZNF91, TAF11, FLRT3, KCTD15, FLNA, CSF3, HNRNPUL1, SERPINA5, VCAN, CAVIN3, BCL6, MAD2L1, FKBP10, CDCA8, ETV4, MSLN, ADGRG1, NACC2, TP53, NT5DC2, MELK,
RRM2, CDH4, TAF1A, HMGA2, CRYAB, XBP1, ACADSB, PCMTD2, FERMT2, PKMYT1, SERPINB4, SLC2A5, TBC1D2, SMTN, ANKRD2, CCNF, PTTG3P, IL1R1, CD14, PIMREG, EMP3, DCP2, SLC43A3, CENPM, EIF2AK3,
FOSL1, AKR1C3, HMGB2, SSBP2, ESPL1, CAMK2B, S100A3, DECR1, ZBTB16, NSD2, ETV5, LPXN, AKR1D1, OSMR, ACOX2, ITGA6, SLC2A9, MFSD1, SERPINE2, FGFBP1, FOXO1, CSTF2T, SERINC1, GSDME, KIF23,
MUC16, SEMA3C, GSTA4, LXN, THBS1, SNCAIP, SELENBP1, TRIP13, GMPR, HMGA1, KIF18B, CDC42EP1, NME4, CEBPG, MCM2, HS3ST3A1, AXL, GM2A, ATP6V1G1, MINPP1, LETMD1, SLC3A2, SLC20A1, SS18L1, CTSO,
IGFBP7, OCLN, KIF21B, FAT2, TMOD1, SYBU, AQP3, ACSL1, GNA15, ZNF281, ZMAT3, ADAM8, PPL, ADAM15, CALB1, MAPK13, ISG15, CDC45, PIP5K1A, SERPINI1, MCM6, MYO19, CHST2, KIAA0513, ACOX3,
EIF2S3, OTUD3, LPIN1, GTSE1, DCBLD2, CPE, ALDH5A1, ZNF557, INPP5D, RACGAP1, ARAP3, FLNB, ITGA3, PDE4B, GDPD3, PITX1, TSPAN1, EVL, PFKP, GBP2, SLC39A7, TAF7, TFPI, TRIM16, BAG1,
DDX17, PEX13, EPM2AIP1, ZNF217, EFHD2, MAP3K5, EFNB1, KIRREL1, HOMER3, DIO2, HOXA5, EVI2B, HCP5, PHYH, TSPYL4, YPEL5, DGKA, TMEM109, RHOB, APP, SLC67A1, TNFSF13, PPIC, EVI2A, LEPROT,
SGK1, FRY, H2AC8, CFH, HERPUD1, ACTN1, CDC25B, KIF1B, RAB11FIP1, STOM, PEPD, DLK2, ZNF12, AKIRIN1, TRMT5, NT5E, NCAPD2, SLC39A8, MARCO, SEC24A, NDE1, FLOT2, PRIM2, ADORA2B, LMNB2,
HBEGF, KLF9, ZNF274, GCC2, TRAPPC2, NUSAP1, ELL3, CORO1C, JAG1, ECT2, PNMA1, VEGFA, S100A9, LARP6, ACSL5, C5orf15, TIPIN, KLF7, CYP27B1, NAMPT, AKAP12, CYBRD1, SPHK1, CYP4F3, TMEM135,
NCAPG2, YRDC, SCP2, FHL2, NCAPH, GLIPR1, STK16, MFSD6, ZFYVE26, ARL6IP5, CAMTA2, UTP3, MICALL1, C1S, ERI3, ARHGDIB, TOB2, POLE2, SLC2A4RG, C11orf24, SMURF2, CTSA, TGFBR3, DUSP10, IPO4,
PBK, IGFBP6, TJP3, TROAP, RAP1GAP2, C3orf52, GARS1, PI3, BHLHE40, ITFG1, PON2, MCCC1, HSPB3, ABCD3, TUBA4A, P4HA1, STK39, RAB38, E2F5, LGR4, LTF, DEK, DUSP6, DSC2, MCAM,
EPB41L1, PIAS1, KCNN4, REEP4, MUC1, HSD11B2, TLN1, TJAP1, MOAP1, ITGA10, ATP6V1B1, MCM3, LMBR1L, ACTR10, DCAF16, FASTKD5, KLHL26, IFNGR1, SERPINA3, ZNF165, UST, TMEM39B, ARHGDIA, HAUS7, INAVA
